# BTF3

Organism: Homo sapiens
Source: CM4AI KOLF21J CRISPRi Gene Perturbation Atlas, Harmonizome

Up-regulated genes (371):
A2M, ABCA10, ABCB10, ABCF3, ACCS, ACOT8, ACOX3, ACSL1, ACTL6B, ACVR1C, ADAMTS7, ADCK5, ADCY6, ADRA2B, AFP, AKR1D1, ALDH16A1, ANG, ANGPT4, ANKMY1, AP5Z1, APELA, APLP1, ARAF, ARGLU1,
ARHGAP30, ARMC5, ATP5MGL, B9D1, BACC1, BFSP1, BNIP2, BOLL, BRINP3, C11orf58, C16orf86, C16orf96, C1QTNF12, C3orf62, C5, C6orf47, C7orf78, C8orf33, C8orf48, C9orf153, CACNB3, CALCA, CANT1, CCDC117, CCDC184,
CCDC63, CCDC71, CCDC78, CCL28, CCR6, CDH13, CEACAM19, CENPB, CEP72, CES2, CHMP6, CHRM3, CIMAP3, CLDN10, CLDN19, CLEC4D, CNDP1, COL13A1, COX8C, CPEB2, CPM, CREBZF, CSRNP1, CTBS, CXCL17,
CYB5R1, CYB5R2, CYP1B1, DAZAP1, DCDC2B, DCTPP1, DGKQ, DMD, DMPK, DNAH6, DNAJC18, DNAL4, DPYSL5, DTX3L, DUSP10, DUSP2, DYNLT3, E4F1, ECE2, EEA1, EEF1AKMT3, EFCAB10, EIF3C, EIF5AL1, ELFN1,
ELOVL1, EML3, ENPP3, EPAS1, ETFRF1, EVC2, F11, F7, FADD, FAM217A, FGF10, FGF22, FICD, FRMPD3, FRRS1L, FRZB, FZD2, FZD8, GABRE, GAGE10, GALT, GET1, GHDC, GHRHR, GJB7,
GLDN, GNAI2, GNPDA2, GPR146, GPR179, GPR55, GPRC5A, GPRC5C, GRAMD2A, GSTM4, GSTZ1, GTSF1, GUCY1A2, H2BC11, H2BC8, HASPIN, HEXIM2, HILPDA, HS3ST2, HYDIN, IBA57, IFIT5, IGFLR1, IGSF11, IL17RA,
IL32, IL6ST, INPP4B, INPP5J, INSM1, INTS6L, ITGB1BP2, JCAD, KCNJ10, KCNJ12, KCNRG, KCNS3, KCTD1, KCTD18, KEL, KIRREL1, KLHDC8B, KLHL34, KPNA7, LACC1, LAT, LMAN2L, LOC124903233, LRRC3, LRRCC1,
LRRN2, LRTM1, LYPD3, MAP2K2, MAP6D1, MCAM, MCOLN3, MDFI, MEX3B, MFSD1, MKX, MMP14, MPC2, MRAP2, MRGPRF, MRPL2, MTA1, MX2, MXI1, MYCBPAP, NAA20, NAALADL1, NALCN, NDOR1, NECAB1,
NEXMIF, NFE2, NFKB2, NFKBIL1, NGDN, NKX1-2, NLRP12, NOPCHAP1, NOXRED1, NPAS2, NPIPA9, NPIPB11, NRP1, NSUN6, NUP160, ODAD3, OLFML2B, OR2A7, OR2H2, OSGEPL1, OSTC, PARP11, PCBP3, PCDHA6, PCDHB16,
PCDHB4, PCDHGA1, PCDHGB6, PDGFC, PDZD7, PDZRN4, PEBP4, PEX11B, PIANP, PIH1D2, PLA2G2C, PLAAT1, PLAU, PLCL1, PLLP, PLPPR4, PM20D2, PNMA8A, POPDC3, PPP1R3D, PRH1-TAS2R14, PRKAB2, PSMB8, PTGER4, PTGR3,
PTPRO, PTRH1, PWWP3B, PXMP4, PYY, R3HCC1, RAD21, RASAL2, RASIP1, RBKS, RCAN1, RFX5, RHEBL1, RHPN1, RLN2, RNASEH2A, RNASEH2C, RNF11, RPLP2, RPS6KC1, RTN4RL1, RTP1, RWDD2B, SAMD1, SAXO1,
SCAMP2, SCAND3, SCN1A, SEC31B, SEPTIN3, SERTAD1, SERTAD3, SH2B2, SH2D6, SH3TC2, SHANK3, SHC2, SHF, SHISA3, SKAP2, SLC17A9, SLC24A5, SLC25A14, SLC25A38, SLC30A10, SLC4A3, SLC4A5, SLC9A9, SLFN12, SLITRK4,
SLK, SMPDL3B, SMYD2, SNTG1, SOWAHD, SOX9, SPATA18, SPINK1, SPRTN, SPRYD3, SPTBN1, ST8SIA3, STPG2, STPG4, STX6, SUSD5, SYPL1, TAS2R30, TBCCD1, TCEAL1, TDRD1, TECPR2, TEP1, TFEB, THRSP,
TIPE1, TLR5, TM9SF1, TMED6, TMEM116, TMEM150A, TNFRSF10C, TOM1L2, TOMM20L, TOX2, TPPP, TPTE, TRAPPC14, TRIM38, TRIM47, TRPV4, TSPAN12, TSPOAP1, TTC21A, TTLL6, TXK, UBA3, UBAP2L, VDAC3, WDR70,
XK, XPO7, ZBTB45, ZFYVE27, ZNF157, ZNF17, ZNF182, ZNF239, ZNF45, ZNF473, ZNF517, ZNF528, ZNF540, ZNF578, ZNF599, ZNF614, ZNF615, ZNF660, ZNF689, ZNF800, ZNF804A
